Organism: Mus musculus
Source: Enrichr library HDSigDB Mouse 2021
Set type: gene signatures collected for Huntington's disease research
Resource: https://www.hdinhd.org/

Genes (235):
Cmtm5, Acad12, Phka1, Sin3b, Dnajc2, Rpl36, Nufip2, Ngef, Ap3m1, Shisa7, Itgb1bp1, Usp9x, Hdlbp, Smarcd2, Kpna3, Rpl23, Rad21, Psd3, Auh, Asf1a, Ttc7b, Rabl6, Hmgb1, Vps16, Dmxl1,
Synj1, Mybbp1a, Cetn2, Trmt1l, Kalrn, Eif2b2, Herc2, Nptx2, Eif5, Kctd12, Hnrnpl, Khsrp, Syt6, Spats2l, Limch1, Lrrc8a, Kif1a, Fam98a, Chmp3, Washc5, Ddx21, Dhx9, Ddx5, Cdc5lrt1, Rpl31,
Ptk2, Cacna1b, Scube1, Trio, Upf1, Myl4, Matr3, Tcerg1, Rpl21, Gprin3, Rbm39, Igsf9b, Kif3a, Tenm4, Cdin1, Plpp3, Ufl1, Cacna1a, Smu1, Pdcd4, Syt3, Inpp4a, Gpc1, Pacsin3, Ilf2,
Denr, Rbfox3, Nwd2, Zfr, Gnl1, Scn8a, Ezr, Fmr1, Rpl23a, Safb, Itpr1, Btbd10, Dtd1, Mtdh, Cct5, Rcc2, Snph, Myef2l, Rpl24, Tln2, Rsl1d1, Tnrc6b, Lmtk3, Dnajb11, Rpl5,
Edc3, Pmch, Stk25, Magi3, Ago2, Fry, Gpr158, Thbs1, Fxr1, Madd, Atrx, Prex2, Larp7-ps, Dhx29, Ilf3, Strbp, Lrrc8b, Cask, Pard3, Rpl14, Elavl3, Stag1, Trappc9, Camsap3, Rapgef2,
Tanc2, Dhx57, Cdan1, Hdac4, Otud4, Inpp5j, Snx27, Septin9, Naga, Cadps, Kcnt1, Grik2, Sec13, Dock11, Rpl3, Hbs1l, Ppm1g, Nucks1, Tdrd3, Apc, Top1, Elavl1, Rtraf, Mcts2, Pdcd10,
Fcho2, Nfx1, Map3k5, Scaf8, Cat, Cacna1e, Stau1, Nvl, Ppib, Nptxr, Chd8, Phkb, Maged1, Ophn1, Prrc2a, Srrt, Lrrc47, Tbc1d10b, Adgrb3, Snrpa1, Dip2b, Atxn2l, Ddx20, Ubap2l, Dnmt1,
Phkg1, Ythdc2, Syncrip, Ssb, Pitpnm2, Spats2, Mcts1, Elavl2, Nemf, Fmn2, Elavl4, Unk, Ccm2, Lsm14a, Nptx1, Eif5b, Fer, Thsd7a, Shoc2, Arhgap23, Ago1, Clasp2, Prrc2c, Ago3, Mast3,
Atp6v1g2, Top2b, Ap3d1, Pi4ka, Krit1, Plcb3, Stau2, Ubr4, Cacna2d1, Top3b, Wrnip1, Usp10, Septin2, Rdx, Tnks, Chmp2a, Carmil3, Pbrm1, Abi3, Clmn, Fam120c, Hnrnpk, Habp4, Kcnma1, Isyna1,
Arid4b, Ift172, Fam120a, Dcp1a, Tmem94, Spr, Rps15, Naa15, Dhx30, Cacybp

Gene set: Hdac4 Interactome In Striatum Of Q20 And Q140 HD Mice PMID31040226
Study: PMID:31040226
